Organism: Mus musculus
Source: Enrichr library Aging Perturbations from GEO
Set type: genes differentially expressed between older and younger samples
Resource: http://www.ncbi.nlm.nih.gov/geo/

Up-regulated or higher (387):
Abat, Abhd3, Agt, Akap12, Aldh1a1, Aldh6a1, Aldoc, Apod, Appl2, Aqp4, Arpc3, Arxes2, Atp1a1, Atp1a2, Atp1b2, Atp1b3, Atp5f1a, Atp5f1e, Atp5mc3, Atp5me, Atp5mj, Atp5pb, Atp5pd, Atp5po, Atp6v0d1,
Atp6v1g1, Aurkaip1, AW046287, AY036118, B2m, Baalc, Bcap31, Bend6, Bex1, Bex2, Bex3, Bsg, Btbd3, Btg1, C330006P03Rik, Ca8, Calb1, Calb2, Caln1, Cbln1, Cbln3, Cct6a, Cd81, Cdipt, Chchd10,
Chchd2, Chgb, Chmp4b, Chn2, Ckb, Cldn11, Clic4, Cltc, Cnn3, Cox14, Cox4i1, Cox5a, Cox6a1, Cox7a2, Coxfa4, Crtam, Cryab, Csde1, Csrp1, Cstb, Scp2, Ctss, Cyc1, Dazap2, Dbi,
Ddit4, Ddt, Ddx3x, Degs1, Dek, Dennd11, Dennd5a, Dhx15, Diras2, Dmxl2, Dnajb9, Dner, Dynll2, Dzank1, Edf1, Eef1b2, Eif1, Eif2s3x, Eif3f, Eif3i, Eif4a2, Elovl5, Enpp5, Exph5, Extl2,
Fam107a, Fat1, Fat2, Fau, Fh1, Fnta, Gabra1, Gabra6, Gad1, Gatd3a, Gdi2, Gfap, Gja1, Gjb6, Glrb, Glrx5, Glul, Cycs, Gm10221, Gm10268, Gm10269, Gm13363, Gm19579, Gm2710, GM3601,
Golga7, Gpr37l1, Gpx1, Gpx4, Grsf1, Gstm5, Gstp1, H2bc4, H3f3a, H3f3b, H3f5, Hba-a2, Hbb-b1, Hexb, Hint1, Hmgb1, Hmgn1, Hnrnpa0, Hnrnpk, Hopx, Hpcal1, Hpf1, Hprt1, Hspa5, Htra1,
Id4, Igip, Ik, Inpp5a, Iqschfp, Iscu, Itgb8, Itih3, Itm2b, Itpr1, Kcna1, Kcnk1, Lamp1, Lamtor5, Laptm4a, Laptm4b, Ldhb, Lgalsl, LHFP, LOC100503721, LOC100504949, Lrrc58, Ly6a, Ly6c1, Fez1,
Mal, Map1a, Map1lc3b, Map7d2, Mapre2, Mdh1, Mdh2, Mela, Mff, Mgst3, Mobp, Morf4l1, Mpc1, Mrfap1, Mrps34, Mt1, Mt2, Psap, Nae1, Nap1l2, Nap1l5, Nars1, Ndfip1, Ndn, Ndrg2,
Ndufa1, Ndufa12, Ndufa2, Ndufa3, Ndufa6, Ndufb10, Ndufb11, Ndufb4c, Ndufb5, Ndufb6, Ndufc1, Ndufc2, Ndufs2, Ndufs5, Ndufs7, Ndufv1, Ndufv2, Nefh, Nefl, Nefm, Neurod1, Nfkbia, Nme1, Npm1, Cnp,
Nrep, Ntsr2, Oaz1, Ociad1, Paip2, Pcbp1, Pcnp, Pcp2, Pdia3, Pfn1, Phyhipl, Pink1, Pisd-ps1, Pkp4, Pla2g7, Plekhb1, Plp1, Pls3, Pltp, Ppm1b, Ppme1, Ppp1cb, Ppp1cc, Ppp1r17, Prdx1,
Prdx5, Mbp, Psma2, Psma4, Psmb4, Psmb6, Psmb7, Psmc3, Psmc5, Psmd14, Ptges3, Ptma, Pvalb, Qdpr, Rab5a, Rabac1, Rad21, Rbbp7, Rcan2, Rcn2, Reln, Resp18, Rgs8, Rheb, Rhoa,
Rhob, Rhoq, Rida, Rnf227, Rnf7, Romo1, Rpl12, Rpl13a, Rpl14, Rpl14-ps1, Rpl18, Rpl18a, Rpl19, Rpl22l1, Rpl24, Rpl26, Rpl27, Rpl28, Rpl32, Rpl34, Rpl35, Rpl35a, Rpl36al, Rpl38, Rpl39,
Rpl7, Rpl8, Rplp0, Rplp2, Rps10, Rps13, Rps20, Rps24, Rps26, Rps27a, Rps27rt, Rps8, Rraga, Rtl8c, Rtraf, S100b, Sbk1, Scarb2, Scd1, Scd2, Scg2, Scg3, Sdc4, Sdhb, Selenom,
Selenop, Septin4, Septin7, Serpine2, Sgk1, Spp1, Sgpp2, Skp1, Slc12a2, Slc17a6, Slc25a4, Slc25a5, Slc2a1, Slc30a9, Slc38a1, Slc6a1, Snrk, Snrnp27, Snrpe, Sorl1, Sparc, Sparcl1, Sphkap, Srp14, Srsf3,
Stmn3, Suclg1, Sumo1, Synpr, Taf9-ps, Taldo1, Timp4, Tkt, Tmsb4x, Tmx2, Tomm20, Tppp3, Tpt1, Trappc3, Trf, Tsc22d3, Tspyl4, Ttr, U2af1, Ube2e1, Ube2e3, Ubl3, Uqcrc2, Uqcrfs1, Uqcrh,
Vamp1, Vbp1, Vdac2, Vdac3, Vim, Wnk1, Xbp1, Ythdc1, Ywhae, Zbtb11, Zbtb18, Zic1

Down-regulated or lower (213):
2900054C01Rik, 9130022E09, 9630010G10Rik, A230058F20Rik, Actb, Actg1, Adgrb2, Adgrl1, Ak5, Aldoa, Anapc5, Ap1s1, Ap2m1, Aplp1, App, Arf3, Arpp19, Astn1, Atp1b1, Atp2b1, Atp5f1b, Atp5f1d, Atp6v1a, Atp6v1g2, B830032F12,
Basp1, Bhlhe22, Bmerb1, Btg2, Ca11, Hpca, Cacnb3, Cacng3, Calm1, Calm2, Calm3, Camk2n1, Camkv, Cap2, Capza2, Cbx6, Ccl27b, Cdk17, Celf5, Cfl1, Chn1, Chst1, Clstn1, Cox6c, Cpe,
Cpne6, Creg2, Ctxn1, Cyp46a1, Ddn, Dkk3, Dnm1, Dpysl2, Dusp1, Dynll1, Eef1a1, Eef1a2, Egr1, Enc1, Eno1b, Erdr1x, Fam81a, Fgf13, Fnbp1l, Fos, Gabrb1, Gapdh, Gm10335, Gm13430, Gm16374,
GM19558, Gm4076, Gm5526, Gm6402, Gm6788, Gm8225, Gnb2, Gng3, Got1, Gpm6a, Gria2, Gria3, Grm5, Gucy1b1, Hpcal4, Hsbp1, Hspa8, Icam5, Itm2c, Junb, Kcnab2, Khdrbs3, Kif5a, Kifc2, Lgi1,
Lzts3, Malat1, Mapk1, Mast3, Mef2c, Meg3, Mfge8, Miat, Mlf2, Mmd, Mpped1, Mtch1, Ncald, Ncdn, Nckap1, Ndrg4, Ngef, Arc, Npas4, Npy, Nr4a1, Nrgn, Nrn1, Nrsn1, Nsg2,
Nsmf, Nudt3, Olfm1, Osbpl1a, Pabpn1, Pam, Pantr1, Pde2a, Pgk1, Pgm2l1, Pld3, Ccn3, Pnma8a, Ppia, Ppp2r1a, Ppp3ca, Ppp3r1, Prickle2, Prkar1b, Prkcb, Prkcg, Prnp, Ptk2b, Ptms, Ptprn2,
R3hdm1, Rasgrp1, Rbfox1, Rgs4, Rgs7bp, Rian, Cck, Rpl17-ps10, Rpl3, Rpl4, Rpl41, Rpl9, Rplp1, Rps17, Rps19, Rps2, Rps23, Rps29, Rps3a1, Rps6-ps4, Rsrp1, Rtn1, Rtn3, Saraf, Selenow,
Septin5, Serinc1, Serpini1, Slc17a7, Slc22a17, Gda, Slc39a10, Snap47, Snhg11, Snph, Snrpn, Sptan1, Sptbn1, Srsf5, Sst, Stmn1, Strn4, Stum, Stx1a, Stxbp1, Sv2b, Syn1, Syp, Syt1, Thy1,
Tmem181b-ps, Tspan7, Ttc3, Tuba1a, Ubb-ps, Uba52, Uchl1, Vamp2, Vxn, Wdr7, Ywhah, Zfp365, Zfp445

Gene list: Mouse brain 6 months vs 14 months GSE15129 aging:313
Study: GSE15129
